Silenced gene: ZNHIT1
Species: Homo sapiens
Database: CM4AI KOLF21J CRISPRi Gene Perturbation Atlas, Harmonizome

Up-regulated genes (243):
ABRA, ACBD3, ADAM7, ADAM8, ADORA3, ADRA1D, AGBL4, AKNAD1, ANKRD55, ANKRD61, APBB1IP, APOC4, ARHGAP24, ARHGDIG, ARMC6, ASB12, ASB9, ASPA, BARHL2, BCL11B, BMX, BPIFA2, BTBD16, BTBD2, BTG4,
C1orf141, C2CD4B, C6orf118, CC2D1B, CCR10, CD86, CD8A, CDK5R2, CELA2A, CEP295, CERS3, CFAP107, CFAP126, CFAP45, CFAP73, CGB7, CHL1, CLEC7A, CLTB, CNPY2, COPZ2, CRHR2, CRLS1, CSF1R, CSTA,
CTRB1, CYP4Z1, DCT, DHRS2, DHRS9, DIRAS2, DMP1, DNASE2, DOK2, DSG3, DUOX2, EFCAB5, EME1, EMP1, EPHX4, ERAP2, EREG, FAM133B, FAM186A, FAM43B, FBLL1, FGD2, FITM1, FKBP1C, FNBP4,
FOLR1, FOXA2, FOXD1, FPGT, FSCN3, GABRB3, GALNT5, GHRH, GLIPR1, GLOD4, GLRA3, GOLGA6C, GOLGA8R, GPR179, GPR21, GPR37L1, GRIN1, H3C13, H3C4, H4C12, H4C13, H4C14, HABP4, HCRTR1, HEPACAM2,
HHEX, HNF4A, HRH4, HSD17B13, IFIT1B, IL1A, IL37, ITIH2, KANK3, KCND1, KCNS1, KIF20B, KL, KLRF1, KNG1, LAMP5, LCN12, LGALS12, LOC107986837, LPAR5, LY6K, LYVE1, MAP4K2, MIA, MIPEP,
MISP3, MLANA, MMP12, MMP19, MPL, MS4A4E, MUSK, MYL3, NEDD9, NELFE, NHLRC1, NHSL1, NIPAL1, NISCH, NKAPL, NKX6-2, NOX3, NPBWR1, NPM2, NPY, NR0B1, NTN5, NTRK3, NUAK2, OR2A12,
OR51I2, OR6M1, OR9Q1, ORM2, PARP3, PATL2, PAX5, PCDHA3, PFKFB2, PKD1L1, PLIN1, PPP1R3C, PPP2R3B, PRAP1, PRDM1, PRIM1, PRM1, PRR16, PRSS36, PTCHD4, PTGDS, PTGS1, PTPN13, PYDC1, RAB44,
RBBP8NL, RBP3, RD3, RELN, REP15, RIPPLY2, RND1, RPL15, RSAD2, RUMY3, RXRG, SCEL, SCRT2, SCX, SERPINB3, SERPIND1, SF3A3, SGCA, SHD, SLC61A1, SMC6, SMIM22, SMLR1, SMTNL1, SNX9,
SPAAR, SPATA4, SPATA9, SPMIP9, SRL, STK32A, SYDE1, TADA2A, TAS2R20, TDRD6, TEX12, TEX29, TG, THBS3, TIPE3, TLDC2, TM4SF19, TMEM158, TMEM179, TMEM88, TMIGD2, TMPRSS11E, TREH, TREM2, TRIM29,
TRPC3, TRPM5, TST, UBIAD1, UBR5, UGT1A8, UGT1A9, USH1G, VASP, VPS28, VPS50, WNT16, WNT5A, XKR9, ZBTB12, ZC3H11D, ZNF17, ZSWIM2
